Gene set: BRD-A68930007_-666_MCF7_24.0_h_10.0_um
Species: Homo sapiens
Database: Harmonizome dataset LINCS L1000 CMAP Signatures of Differentially Expressed Genes for Small Molecules
Set type: small molecule perturbation
Association: gene-small molecule associations by differential expression of gene following small molecule perturbation
Measurement: gene expression by L1000 assay

Increased expression (144):
PRRC2C, TLK2, CSRP2, MKRN1, RB1CC1, FKBP14, IL7R, BTG1, INSM1, CLK4, REL, SPAG9, MTF2, MAP1LC3B, TNFAIP6, SERPINB2, FOXJ3, TUBB2A, AREG, PLOD2, RSRC2, SDC2, SOX11, NFKBIB, EREG,
KLHL24, KAT6A, TMF1, XIST, FNDC3B, KHDC4, TENT5A, GPATCH8, H1-0, ARID4B, EGR1, RIT1, 1060P11.3, ZNF430, WIPF2, RAPGEF2, SLC5A3, NPIPB3, MT1E, KDM3A, H1-2, DDIT3, ENPP2, MCL1, TRA2A,
COL1A1, TIPARP, RLF, DHRS2, BEX1, EMP1, RYBP, TEX10, KDM5B, IGF2BP3, FOS, IFRD1, H2AC8, ATP6V1D, MCOLN1, MSX1, UBAP1, TSC22D2, PTPN12, QKI, CXCL1, ATF3, ZNF292, ACSL1, KDM6A,
SEC62, SERPING1, TREM1, TERF2IP, BRD2, SAT1, H2BC9, AMFR, COL10A1, USP47, DUSP1, TNFRSF12A, SWAP70, DYRK1A, DCP1A, PNISR, PPP1R15A, ATAD2B, RBM5, NFAT5, AKAP13, MAFG, FOXO3, UBXN7, PKN2,
CPA3, EZR, PTBP2, AKIRIN1, ITCH, SON, SEC14L1, COL11A1, GABPB1, ZNF91, KCNJ15, TUBB2B, CXCL8, CCL20, NR3C1, CYP1B1, JMJD1C, H2BC8, PRAME, H2BC4, TXNL4B, CNOT4, GLUL, H2BC21, OGA,
RIOK3, CLEC11A, COL5A2, SEC24A, CRY1, KHDRBS1, RNF11, KIDINS220, CDK17, SOX9, IFITM1, BTG3, H2BC5, PSME4, CENPE, AKAP8L, NEU1, CHN1, NUP58

Decreased expression (168):
ACAT1, ADSL, AGPAT5, AGR2, AIMP2, AKR1B10, AMIGO2, ANP32A, ANXA4, APEX1, ARPC1B, ATP1A2, B3GNT1, BDH1, BHLHE41, BLVRA, BNIP3, C1QA, C1QB, C2CD5, CA12, CADPS2, CANT1, CBS, CCDC85B,
CD93, CDH1, CDKN1B, CELSR2, CHMP4A, CHMP7, COA3, COG4, COX7A1, CPNE3, CRYAB, CTSH, CX3CR1, CXCL14, CXCL9, DCPS, DDX3Y, DEFB1, DES, DLAT, DLD, DPYSL2, EIF1AY, ELOVL6, EPRS1,
ESR1, FANCF, FCGBP, FGL2, FHL1, FUT8, G3BP1, GAS2L1, GGCT, GINS1, GPD1L, GYG1, HADH, HPGD, HSPA8, HSPB8, HSPD1, IDH1, IGL, IMP3, INTS3, ITGB1BP1, JCHAIN, KCTD12, KDM5D,
KLK2, KLK3, KRT14, KRT19, LAGE3, LAMA5, LGALS3BP, MAGEH1, MAVS, MB, MCM6, MGAT2, MGST2, MLPH, MOCS2, MRPL15, MRPL24, MRPS33, MS4A6A, MSMB, MSRB2, MYBPC1, MYH11, NBN, NCAPD3,
NEB, NIPSNAP1, NIT2, NPEPL1, NPY1R, NQO1, NRCAM, NUDCD3, NUP37, PCBD1, PCNA, PCYOX1L, PIK3C2B, PIK3R1, PIR, PLGRKT, PODXL, POLE2, POLG2, POP4, POP5, PPA2, PRIM1, PRSS23, PSMG1,
PTGER4, PTGIS, RAB31, RARRES2, RMDN1, RNASET2, RPP40, RPS4Y1, RUVBL1, SAMM50, SERPINB6, SKIC8, SLC2A4RG, SPDEF, STAMBP, STEAP3, STS, SYNGR2, SYNM, TBC1D9, TCEA2, TFF1, THYN1, TM4SF1, TPD52L1,
TPM1, TRIOBP, TSEN2, TSPAN6, TST, TUBB, TUBG1, TWF2, TXNDC9, TYMS, UNG, URI1, UROS, XBP1, XPOT, ZIC1, ZNF185, ZWINT
